# CPC001 VCAP 24H-ag 494-10.0

Organism: Homo sapiens
Source: Enrichr library LINCS L1000 Chem Pert
Set type: genes differentially expressed after treatment with a drug or compound
Resource: https://clue.io/

Up-regulated or higher (10):
- HESX1 (HESX homeobox 1)
- CHD8 (chromodomain helicase DNA binding protein 8)
- ALDH6A1 (aldehyde dehydrogenase 6 family member A1)
- HTR1A (5-hydroxytryptamine receptor 1A)
- CPA2 (carboxypeptidase A2)
- CD7 (CD7 molecule)
- BLOC1S1 (biogenesis of lysosomal organelles complex 1 subunit 1)
- CREB3L1 (cAMP responsive element binding protein 3 like 1)
- SNHG20 (small nucleolar RNA host gene 20)
- FMO2 (flavin containing dimethylaniline monoxygenase 2)

Down-regulated or lower (10):
- CRKL (CRK like proto-oncogene, adaptor protein)
- DTX2 (deltex E3 ubiquitin ligase 2)
- ERBIN (erbb2 interacting protein)
- HAX1 (HCLS1 associated protein X-1)
- HBB (hemoglobin subunit beta)
- IL12A (interleukin 12A)
- ITGA2 (integrin subunit alpha 2)
- MEAK7 (MTOR associated protein MEAK7)
- SLC29A1 (solute carrier family 29 member 1 (Augustine blood group))
- TM9SF1 (transmembrane 9 superfamily member 1)
